Organism: Homo sapiens
Source: CM4AI KOLF21J CRISPRi Gene Perturbation Atlas, Harmonizome

Up-regulated genes (218):
NCKAP1L, SHOX, LRGUK, NUPR1, NUDCD3, LACTBL1, SLC17A1, VIPR2, EFCC1, CELA2A, FEZ2, ALDOB, BTBD19, DOK7, TKTL2, SLC46A2, CA1, AKR7L, PTPN20, MISP3, VWF, CLEC17A, HIGD1C, DNTT, B3GNT6,
IGSF3, EP400, CEACAM5, KLHL35, AMN, MYOM3, TTC9B, OTOP2, PEAK3, ZNF804B, BTBD7, LITAFD, INSRR, CCR8, PEAR1, PLA2G5, NCKAP5L, KCNA6, NOL8, AP1S3, TPSB2, ZC3H11B, TTLL13, CPLX4, TMEM71,
SPAG8, IL36R, CLIC3, EOMES, PTH2, SPDYE9, AASDH, GUCY2F, MMP12, SLC10A5, HPGDS, DYTN, TGFBR2, MEIG1, LAMB3, C4orf17, SLC15A5, BSND, HSD17B11, CASC3, PSMD13, CRK, HDDC2, SDHA, CDC20B,
RFPL3, ASGR2, AACS, ISM2, SHH, GJB3, CACNA1G, ENTPD5, TNFRSF9, TAF7L, TAS2R1, CIBAR2, PSME3IP1, SPNS3, PSG3, C9, VSIR, OR2A12, ACER3, SSMEM1, TMEM86B, DDX53, SOX13, GRIK5, LRRC70,
CX3CL1, AGR2, CST11, DDX43, HRCT1, LTB, PTPN14, LILRA2, CPED1, CD28, CRYZL2P-SEC16B, OR56A3, SAFB, USP26, TRAPPC3L, GOLGA6D, KCNA5, CD86, DMBT1, CCDC120, CCDC179, TAT, CPHXL2, CUL4A, TLE6,
ASPA, RAB7B, FANCI, GRP, LRRC4B, NELL2, ZNF649, STC1, GTF2IRD1, ZNF556, SLC30A2, LHX1, TMTC2, ADAM2, P2RX7, PTPRC, KCNC2, MS4A6E, GRM3, SCAMP2, HMX1, CIMIP4, BTNL2, NPC1L1, LHX5,
AGBL4, ITGA8, DMRT2, MYPN, RBFOX1, DEFB134, AVPR1A, BARX2, VWA3A, ABHD10, BSX, DOK2, TDRD7, CIMIP2C, PPM1H, NOL12, TMEM276-ZFTRAF1, TRPA1, TMEM31, LCN12, TIMM29, BDKRB2, STYXL2, CREBBP, ASCL3,
ADTRP, CACNA2D1, DEPP1, CTSF, GCGR, CX3CR1, MED1, SHOX2, OR14A2, VAX2, CYP4B1, BRCA2, UBTD2, HSPA1L, MRTFA, DQX1, TBX15, GABRB3, PERM1, VOPP1, CLPTM1, MAGEB17, CHIA, LY6G6C, LOC122455340,
GET1, ANKS4B, HOXA2, CLRN2, XPO4, TRIM15, PITPNA, CABP4, PRRC2B, CCDC83, OR10A6, SLC36A1, MAGEE2, LRFN5, ASDURF, PRSS48, RPA4, GATA6

Silenced gene: DDX3X
